Clotrimazole-60 uM in DMSO-Rat-Primary rat hepatocytes-0.67d
Rattus norvegicus, Enrichr library DrugMatrix

Set type: genes differentially expressed in rat or human cells and tissues after a compound
Resource: https://ntp.niehs.nih.gov/drugmatrix/

Up-regulated or higher (219):
Abcf1 Abcf2 Abhd2 Acly Acsl4 Acta1 Acy1 Adm Adss2 Akr1a1 Akr1b15 Alkbh3 Anxa5 Ap1ar Apoc1 Arfrp1 Armcx3 Asns Atf3 Atp5po Atp6ap2 Atp6v0b Atp6v1h B3galnt1 Bri3
Brk1 Btbd10 Btg3 C18h18orf32 C1qbp C9h2orf69 Casp4 Cavin3 Ccdc47 Ccdc86 Ccng1 Cdv3l1 Chac1 Ciao2b Cisd1 Cnn3 Commd8 Coprs Creg1 Cth Ctsl Cyb5a Cycs Cyp1a1 Dennd5a
Derl1 Dgat2 Dnajc15 Dnase2b Dot1l Dsp Eef1e1 Egln1 Eif2s1 Eif2s2 Eif3g Eif4ebp1 Emc3 Epcam Erlin1 Etf1 Fads3 Fam98a Fcf1 Fem1b Fhl2 Fkbp11 Fxyd2 G0s2 Gadd45a
Gar1 Gars1 Glmp Gpnmb Grk2 Gspt1 Gstp1 Gtpbp2 Hadhb Herpud1 Hmox1 Hrg Hsd3b7 Hspa5 Hspb8 Hspe1 Iars1 Idi1 Ifrd2 Ip6k1 Ipo4 Isg20l1 Kdelr2 Klf4 Lamtor1
Lars1 Lcn2 LOC100912041 LOC103690178 Ltv1 Manba Manf Map2k1 Mecp2 Micos10 Mknk1 Mrfap1 Mrto4 Msmo1 Mthfd2 Myh9 Naxd Ncl-ps1 Ndrg1 Ndufaf8 Ngdn Nme2 Nme6 Nob1 Nop58
Npc2 Npm1 Nqo1 Nsun2 Ntmt1 Nufip1 Nupr1 Osbp Osbpl9 Oser1 Otud4 P4hb Pacc1 Parl Pck2 Pdcd2 Pdia4 Pdrg1 Pelo Phb2 Pip4p1 Plk2 Plpp5 Pmm2 Pmvk
Polr2i Ppa1 Ppie Ppp1r15a Ppp1r3c Ppp2ca Psat1 Psmc4 Psme3 Pum3 Rab6a Rack1 Rbm39 Rcl1 RGD1563521 RGD1565157 Rnps1 Rpl10 Rpl10a Rpl12 Rpl23 Rpl39 Rsad2 Sars1 Sc5d
Sdhb Sec11c Sec22b Sec23b Serp1 Shmt2 Slc20a1 Slc3a2 Slc7a5 Smim14 Snrnp27 Snx5 Spcs3 Srm Srxn1 Stbd1 Stmn1 Tagln Taldo1 Tceal9 Tmbim6 Tmed2 Tmem147 Tollip Tprg1l
Tsen15 Uap1l1 Ube2f Ube2g2 Ube2j1 Ufsp2 Uso1 Usp18 Vdac2 Vegfa Wars1 Wbp2 Wdr83os Wtap Yae1 Ybx3 Zfand2b Zfp330 Zfp598

Down-regulated or lower (381):
Acaa1b, Acaa2, Acadl, Acadvl, Acta2, Adi1, Adora3, Adtrp, Auh, Agrn, Ahcy, Ak3, Akr7a3, Alb, Alcam, Aldh3a2, Anapc5, Ang, Anp32a, Apcs, Apoa1, Apoa2, Apoa5, Apoe, Arf4,
Arf5, Arhgap8, Arl6ip5, Asgr1, Atp5f1c, Atp5f1d, Atp5mc3, Atp5mf, Atp5pb, Azgp1, Bcap31, Bkgd, Bms1, Bola1, Bsg, Btf3, Btg2, Bzw1, C13h1orf115, C1s, C3, C4bpb, C9, Ca3, Calm2,
Calm3, Cd1d1, Cd276, Cd63, Cdc42, Cdc50a, Cdh1, Cdh17, Cdo1, Cfi, Cfl1, Chordc1, Churc1, Cib1, Cidea, Cideb, Cldn3, Clp1, Clu, Cnp, Coa5, Col18a1, Comt, Cops9, Copz1,
Cox7a2l, Cp, Cpb2, Cpne3, Cr1l, Cstb, Ctsf, Cxcl1, Cxcl11, Cxcl9, Cxxc5, Cyp26b1, Cyp2a2, Cyp2c22, Cyp2c6, Cyp2e1, Cyp3a18, Cyp3a23-3a1, Decr1, Depp1, Dhrs1, Dio3, Dnpep, Dpp4, Dync1li2,
Dynll1, Eef1g, Eef2, Ehd1, Ei24, Eif5, Emc10, Ephx1, F10, F5, Fabp1, Fam162a, Flna, Fth1, Furin, G3bp2, Gabarap, Gbe1, Gc, Gclc, Gda, Glod4, Glod5, Grpel1, Gsta2,
Gstm1, Gsta3, Gstt3, Gusb, Hadh, Hcfc1r1, Hmgn1, Hmgn3, Hnrnpa1, Hnrnpk, Hnrnpm, Hp, Hprt1, HSD3B, Hspa8, Ilk, Immt, Irf1, Irf2bpl, Itih3, Itih4, Itm2c, Jtb, Kcna2, Khk, Klc1,
Pnp, Lage3, Lamp1, Lamp2, Lamtor2, Lcat, Ldha, Ldhal1, Lman1, LOC100125365, LOC120102456, LOC685548, Lsm5, Lsr, Lurap1l, Lyplal1, Magt1, Mal2, Map2k5, Mdh2, Mfge8, Mgat1, Mgmt, Mgst1, Mif,
Mpc1, Mpnd, Mpp1, Mrpl17, Mrpl18, Mrps12, Mrps30, Mrps5, Mst1, Mtarc2, Mterf4, Mxd4, Nap1l4, Ndufa3, Ndufb7, Nedd8, Net1, Nfe2l2, Ninj1, Nipsnap1, Nipsnap3a, Nlgn2, Nme3, Nptxr, Orm1,
Pabir1, Pah, Paics, Palm2akap2, Papolb, Park7, Parp16, Pawr, Pbld1, Pck1, Pdlim1, Pecr, Perp, Pfdn2, Pfdn5, Pgap6, Pgk1, Pgrmc1, Phlda3, Pigr, Pkdcc, Pkp2, Plbd2, Plpp2, Pmpca,
Pnrc1, Pole4, Pon1, Ppfibp1, Ppp1ca, Ppp2cb, Prdx2, Prdx4, Prelid1, Psenen, Psma1, Psma2, Psma4, Psma5, Psma6, Psmb10, Psmb3, Psmd4, Psmd6, Psme1, Psme2, Ptgr1, Pts, Pttg1ip, Rab11a,
Rab17, Rab5if, Rad23b, Ran, Rarres2, Rbbp7, Rbis, Rbp1, Retsat, RGD1561181, RGD1564906, Rhog, Rida, Rnase4, Rnf10, Rnls, Rpl29, Rpl32, Rpl6, Rps10, Rps11, Rps15, Rps17, Rps20, Rps3a,
Rps5, Rps6, Rps8, Rpsa, Rraga, Rras, Rrp7a, Rsl1d1, S100a16, Samm50, Sar1b, Sec11a, Selenof, Selenoh, Selenop, Serpina10, Serpina3c, Serpina3n, Serping1, Sert1, Sh3bgr, Skap2, Slc22a1, Slc22a18, Slc39a4,
Slc40a1, Slc4a4, Smad5, Snrpb, Snw1, Sod1, Sod2, Spp2, Sptbn1, Sqor, Srd5a1, Stap2, Stard10, Stat3, Stmp1, Stradb, Sub1, Sult1a1, Sult1e1, Swi5, Tacr1, Tagln2, Tardbp, Tes, Tgm2,
Tgoln2, Timm13, Timm8a1, Tjp2, Tmed7, Tmed9, Tmem134, Tmem14c, Tmem176a, Tmem205, Tmem223, Tmem256, Tmem50a, Tnfrsf12a, Tpt1, Tram1, Trap1, Trir, Tsc22d1, Tsen34, Tspan31, Ttc13, Tuba1b, Tubb4b, Tubb5,
Txn1, Ube2b, Ube2r2, Ube2z, Ubl3, Ugdh, Ugp2, UGT1A6, Ugt2b15, Upb1, Uqcrc2, Uqcrh, Urah, Urod, Vamp5, Vdac3, Vps29, Vps9d1, Vtn, Wbp1l, Wdr1, Wfdc2, Wsb2, Ybx1, Yipf1,
Yrdc, Ywhah, Zfand6, Zfp36l1, Znrf1
